Gene list: BRD-K26241953_-666_MCF7_24.0_h_10.0_um
Species: Homo sapiens
Database: Harmonizome dataset LINCS L1000 CMAP Signatures of Differentially Expressed Genes for Small Molecules
Set type: small molecule perturbation
Association: gene-small molecule associations by differential expression of gene following small molecule perturbation
Measurement: gene expression by L1000 assay

Increased expression (29):
- CITED2 (Cbp/p300 interacting transactivator with ED-rich tail 2)
- SLC2A3 (solute carrier family 2 member 3)
- CAV1 (caveolin 1)
- NR4A2 (nuclear receptor subfamily 4 group A member 2)
- DUSP6 (dual specificity phosphatase 6)
- PRSS2 (serine protease 2)
- SCCPDH (saccharopine dehydrogenase (putative))
- AMIGO2 (adhesion molecule with Ig like domain 2)
- TOX3 (TOX high mobility group box family member 3)
- SDC1 (syndecan 1)
- STS (steroid sulfatase)
- TIMM17B (translocase of inner mitochondrial membrane 17B)
- STX1A (syntaxin 1A)
- 1060P11.3
- COX7A1 (cytochrome c oxidase subunit 7A1)
- IER5 (immediate early response 5)
- SLC5A3 (solute carrier family 5 member 3)
- ADIRF (adipogenesis regulatory factor)
- SLC16A7 (solute carrier family 16 member 7)
- ATP8B1 (ATPase phospholipid transporting 8B1)
- TNFRSF11B (TNF receptor superfamily member 11b)
- TPBG (trophoblast glycoprotein)
- SLC38A2 (solute carrier family 38 member 2)
- TMPRSS3 (transmembrane serine protease 3)
- ZBTB18 (zinc finger and BTB domain containing 18)
- TXNIP (thioredoxin interacting protein)
- WNT5A (Wnt family member 5A)
- DUSP5 (dual specificity phosphatase 5)
- ZNF586 (zinc finger protein 586)

Decreased expression (19):
AQP4, BCHE, CD163, COCH, DLC1, EPCAM, GRWD1, HMGB2, HMGCS1, LAMP3, NFATC3, PMP2, RAB31, RBP1, RRP8, SCG2, SRPX, STK39, TFAP2B
